Organism: Homo sapiens
Source: Harmonizome dataset CM4AI KOLF21J CRISPRi Gene Perturbation Atlas
Set type: gene perturbation
Association: gene-gene perturbation associations by differential expression of gene A following perturbation of gene B
Measurement: gene expression by RNA-seq

Increased expression (291):
FZD9, RPS2, ABCC2, TPI1, SLC6A12, PFKP, AGAP5, COXFA4L2, YAF2, TCEANC, MAT1A, AKR1C1, COL6A3, PLB1, BNIP3, FCRL5, TRPM1, CARD6, MSH4, FLI1, CD101, MAFK, CLDN18, CNTN2, BHMT,
GPR78, TP53INP2, HLA-G, TNNC1, SLC5A11, BTLA, FABP2, TNFAIP6, ZNF469, OPRL1, HES4, KCNJ1, VSTM2B, SLC16A8, MEI1, HBA1, DUSP15, OR10A2, MSC, OSGIN1, PGAM1, TRPV2, B3GALT4, TMC2, PCDH8,
FAM110D, SLC22A4, DSCAM, SGCA, RNASE1, PRSS22, CTRB2, DHRS2, ZNF488, RSPH1, LGALS9, CORO6, PTGER2, HCST, LCN15, ARRDC2, ATOH8, SLCO1B1, GPR183, MEIKIN, ATP8B3, IDUA, MMP23B, ALDH1A2, DNASE1L2,
DNAAF19, RAB36, FCMR, ZNF705D, OR7D2, C4orf50, POU2F3, COL19A1, BEST1, NPIPB8, GPR132, FGFBP1, VCX3A, LMNTD2, AHNAK2, SPI1, GREP1, C20orf204, DEFB131B, PTGR3, DNAI7, CRYZL2P-SEC16B, PNMA8B, NECTIN4, ZNF527,
GPR35, ALX3, CIROZ, PIWIL1, APOBEC1, ZNF571, ARHGDIB, LHCGR, LDHA, JOSD2, MYBPHL, RASL10A, TNFSF13B, GIP, GPR52, LRRTM2, HEATR9, BSND, TAS2R30, ATP13A4, TM6SF1, ZIC4, NR1I2, PTP4A1, CATSPER4,
LDHAL6A, MEDAG, FOSL2, TNFRSF14, ACMSD, LTBP2, IL15RA, RAB44, JUNB, DES, XIRP2, SCNN1B, PSMD3, SCUBE3, EPHA5, EFCAB8, GPR12, FAM50B, CXCR5, OR56A3, RGS10, RNF112, LRRC36, ODAM, CST5,
PDCL2, CCDC158, ARHGAP24, GAB3, IGFBP2, GPR68, SPRYD3, NOX3, CFAP61, NTF4, COL17A1, SSC5D, PPP1R14C, HRCT1, GRIN3B, C20orf144, ZFP92, EGR2, IL1A, STAT5A, ZNF599, GOLGA6C, ABCB5, DCDC2B, HOXD8,
SLC11A1, SPEF1, TREH, FANK1, TTC9B, C8orf89, MPZL2, PKM, CPTP, EIF3CL, SP140L, MEIS2, ZCCHC12, PLA2G2A, CLPSL1, KCNJ11, RASA4, CNGB1, OPN1SW, TNS2, CFP, GSDMA, ICAM4, ASCL3, C2CD2L,
SIAE, MEIOB, GPRC5A, ZNF835, STARD10, FAIM2, KIF4B, MOG, PRNP, OR14K1, ANKRD37, ANKRD33, IL12A, BCL2L12, LIMS2, PLGLB1, AOC3, HSPB9, CMTM2, LHX5, CNR2, PPEF1, TBC1D28, GINS4, CRYBA4,
CD46, SEMA3A, BMI1, TTC39A, ADAMTS20, INSIG2, PFN2, DESI2, GLIS2, PLOD2, BTG2, KCNQ1, SLC35C1, NSDHL, LIPI, GLB1L2, CACNA2D2, BYSL, RAB14, ANGPTL2, TAC1, GOLGA6L7, NET1, LARP4, ALOX12B,
BPGM, ANKZF1, UBAP1L, TEX22, TMEM64, CHMP4A, ADM, SMC3, DHRS4, WDR45B, SMAP1, SLC2A13, P3H2, MDK, ASB7, PDP1, GABBR1, THEM6, CFAP95, LIF, HACL1, CHCT1, SCT, LAMP3, CYP20A1,
RASGRP4, TRIM54, TSSK6, TNNI3K, UPF2, PAG1, CA1, STX19, NEFH, SGPP2, POLDIP2, TUBA4A, USP38, CEP57L1, DDX24, EEF1AKMT2

Decreased expression (112):
- MOB1A (MOB kinase activator 1A)
- SEC62 (SEC62 preprotein translocation factor)
- RYR3 (ryanodine receptor 3)
- DZANK1 (double zinc ribbon and ankyrin repeat domains 1)
- REC8 (REC8 meiotic cohesin complex component)
- ATR (ATR checkpoint kinase)
- CISD2 (CDGSH iron sulfur domain 2)
- GULP1 (GULP PTB domain containing engulfment adaptor 1)
- PLAU (plasminogen activator, urokinase)
- SLC10A7 (solute carrier family 10 member 7)
- FUCA2 (alpha-L-fucosidase 2)
- RADIL (Rap associating with DIL domain)
- FAM131A (family with sequence similarity 131 member A)
- STK36 (serine/threonine kinase 36)
- OTX2 (orthodenticle homeobox 2)
- HMGN3 (high mobility group nucleosomal binding domain 3)
- NUDT15 (nudix hydrolase 15)
- COLQ (collagen like tail subunit of asymmetric acetylcholinesterase)
- FIBCD1 (fibrinogen C domain containing 1)
- RTL10 (retrotransposon Gag like 10)
- TCF7 (transcription factor 7)
- TAS2R20 (taste 2 receptor member 20)
- SMTNL2 (smoothelin like 2)
- ZNF653 (zinc finger protein 653)
- SPATA2 (spermatogenesis associated 2)
- KCP (kielin cysteine rich BMP regulator)
- DFFB (DNA fragmentation factor subunit beta)
- HPCAL1 (hippocalcin like 1)
- TEK (TEK receptor tyrosine kinase)
- FABP3 (fatty acid binding protein 3)
- GNB4 (G protein subunit beta 4)
- HMGCS1 (3-hydroxy-3-methylglutaryl-CoA synthase 1)
- NFKBIL1 (NFKB inhibitor like 1)
- GLP1R (glucagon like peptide 1 receptor)
- NUDT4B (nudix hydrolase 4B)
- DISP3 (dispatched RND transporter family member 3)
- BRME1 (break repair meiotic recombinase recruitment factor 1)
- PCDHA9 (protocadherin alpha 9)
- FPGT (fucose-1-phosphate guanylyltransferase)
- CFAP210 (cilia and flagella associated protein 210)
- SOX21 (SRY-box transcription factor 21)
- ELAVL3 (ELAV like RNA binding protein 3)
- HSPB6 (heat shock protein family B (small) member 6)
- MAP6D1 (MAP6 domain containing 1)
- ZNF584 (zinc finger protein 584)
- RDH5 (retinol dehydrogenase 5)
- ZC3H11A (zinc finger CCCH-type containing 11A)
- SKIDA1 (SKI/DACH domain containing 1)
- UNC13D (unc-13 homolog D)
- FCGBP (Fc gamma binding protein)
- MINAR2 (membrane integral NOTCH2 associated receptor 2)
- DPYS (dihydropyrimidinase)
- KCNJ13 (potassium inwardly rectifying channel subfamily J member 13)
- DXO (decapping exoribonuclease)
- NUTM1 (NUT midline carcinoma family member 1)
- ADM5 (adrenomedullin 5 (putative))
- SPTLC3 (serine palmitoyltransferase long chain base subunit 3)
- RABGGTA (Rab geranylgeranyltransferase subunit alpha)
- CNRIP1 (cannabinoid receptor interacting protein 1)
- ELN (elastin)
- C2orf15 (chromosome 2 open reading frame 15)
- TF (transferrin)
- WFIKKN1 (WAP, follistatin/kazal, immunoglobulin, kunitz and netrin domain containing 1)
- FOXP2 (forkhead box P2)
- CPXM1 (carboxypeptidase X, M14 family member 1)
- MYLK3 (myosin light chain kinase 3)
- PKHD1L1 (PKHD1 like 1)
- AK9 (adenylate kinase 9)
- ACBD7 (acyl-CoA binding domain containing 7)
- BTBD3 (BTB domain containing 3)
- TBC1D8B (TBC1 domain family member 8B)
- FAM193A (family with sequence similarity 193 member A)
- NEU1 (neuraminidase 1)
- FGFBP3 (fibroblast growth factor binding protein 3)
- LRRC4C (leucine rich repeat containing 4C)
- IRAK4 (interleukin 1 receptor associated kinase 4)
- LNP1 (leukemia NUP98 fusion partner 1)
- ZC2HC1C (zinc finger C2HC-type containing 1C)
- KMT5A (lysine methyltransferase 5A)
- RALB (RAS like proto-oncogene B)
- TFAP4 (transcription factor AP-4)
- VPS16 (VPS16 core subunit of CORVET and HOPS complexes)
- CCHCR1 (coiled-coil alpha-helical rod protein 1)
- PCDH10 (protocadherin 10)
- ZMYM3 (zinc finger MYM-type containing 3)
- RBBP9 (RB binding protein 9, serine hydrolase)
- PHOSPHO2 (phosphatase, orphan 2)
- HROB (homologous recombination factor with OB-fold)
- BECN1 (beclin 1)
- EFNA2 (ephrin A2)
- SHPRH (SNF2 histone linker PHD RING helicase)
- RPL22L1 (ribosomal protein L22 like 1)
- BAG2 (BAG cochaperone 2)
- CASP8AP2 (caspase 8 associated protein 2)
- MALSU1 (mitochondrial assembly of ribosomal large subunit 1)
- NDUFAF4 (NADH:ubiquinone oxidoreductase complex assembly factor 4)
- ZNF286A (zinc finger protein 286A)
- RAB3C (RAB3C, member RAS oncogene family)
- PCYT2 (phosphate cytidylyltransferase 2, ethanolamine)
- MAF1 (MAF1 negative regulator of RNA polymerase III)
- F11R (F11 receptor)
- MLH1 (mutL homolog 1)
- ATP5MC2 (ATP synthase membrane subunit c locus 2)
- PAN3 (poly(A) specific ribonuclease subunit PAN3)
- C2orf76 (chromosome 2 open reading frame 76)
- ABAT (4-aminobutyrate aminotransferase)
- ZNF714 (zinc finger protein 714)
- PANK1 (pantothenate kinase 1)
- PDCD10 (programmed cell death 10)
- EIF3A (eukaryotic translation initiation factor 3 subunit A)
- ZNF532 (zinc finger protein 532)
- ZCRB1 (zinc finger CCHC-type and RNA binding motif containing 1)

Gene set: CUL2
cullin 2.  (NCBI Entrez Gene Database, 8453)
